# Oi developed mouse models, PMC6789184 (Table1)

Organism: Mus musculus
Source: Enrichr library Table Mining of CRISPR Studies
Set type: hits from tables of published CRISPR screens

Genes (11):
Bmp1 Creb3l1 Crtap Fkbp10 Ifitm5 P3h1 Ppib Serpinf1 Serpinh1 Sp7 Wnt1

Study: PMC6789184
